# LJP007 HEPG2 24H-NVP-TAE226-0.37

Organism: Homo sapiens
Source: Enrichr library LINCS L1000 Chem Pert
Set type: genes differentially expressed after treatment with a drug or compound
Resource: https://clue.io/

Up-regulated or higher (48):
- NT5E (5'-nucleotidase ecto)
- PDGFD (platelet derived growth factor D)
- DHRS3 (dehydrogenase/reductase 3)
- COL2A1 (collagen type II alpha 1 chain)
- FGG (fibrinogen gamma chain)
- CASP1 (caspase 1)
- GDPD5 (glycerophosphodiester phosphodiesterase domain containing 5)
- ZNF91 (zinc finger protein 91)
- ADH1B (alcohol dehydrogenase 1B (class I), beta polypeptide)
- SEMA3C (semaphorin 3C)
- RCAN2 (regulator of calcineurin 2)
- SERINC5 (serine incorporator 5)
- ERAP1 (endoplasmic reticulum aminopeptidase 1)
- CFH (complement factor H)
- GSTT1 (glutathione S-transferase theta 1)
- NR3C1 (nuclear receptor subfamily 3 group C member 1)
- CP (ceruloplasmin)
- CXCL14 (C-X-C motif chemokine ligand 14)
- CFB (complement factor B)
- FBLN1 (fibulin 1)
- TRDV3 (T cell receptor delta variable 3)
- PCK1 (phosphoenolpyruvate carboxykinase 1)
- BDH1 (3-hydroxybutyrate dehydrogenase 1)
- GPX2 (glutathione peroxidase 2)
- CERK (ceramide kinase)
- TMC5 (transmembrane channel like 5)
- SRPX (sushi repeat containing protein X-linked)
- FGB (fibrinogen beta chain)
- PTGDS (prostaglandin D2 synthase)
- HPGD (15-hydroxyprostaglandin dehydrogenase)
- SNAI2 (snail family transcriptional repressor 2)
- DPP4 (dipeptidyl peptidase 4)
- SERPING1 (serpin family G member 1)
- FGA (fibrinogen alpha chain)
- FZD7 (frizzled class receptor 7)
- TUSC3 (tumor suppressor candidate 3)
- MME (membrane metalloendopeptidase)
- TWF2 (twinfilin actin binding protein 2)
- FAXDC2 (fatty acid hydroxylase domain containing 2)
- HSD17B11 (hydroxysteroid 17-beta dehydrogenase 11)
- CASP2 (caspase 2)
- ERBB3 (erb-b2 receptor tyrosine kinase 3)
- PRAME (PRAME nuclear receptor transcriptional regulator)
- TPD52 (tumor protein D52)
- CLEC2B (C-type lectin domain family 2 member B)
- LEF1 (lymphoid enhancer binding factor 1)
- RNASE4 (ribonuclease A family member 4)
- CEACAM1 (CEA cell adhesion molecule 1)

Down-regulated or lower (12):
CCNA2, TMSB15A, KRT19, H1-2, TPD52L1, MELK, IL2RG, DEFA4, LTF, ANXA3, GCH1, ABLIM1
